Gene list: S0-EE-YRH3_1uM
Species: Homo sapiens
Database: Harmonizome dataset NIBR DRUG-seq U2OS MoA Box Gene Expression Profiles
Description: Dose=1uM, [3-[[4-(aminomethyl)-1-(5,6-dimethyl-7H-pyrrolo[2,3-d]pyrimidin-4-yl)piperidine-4-carbonyl]amino]phenyl] N,N-dimethylcarbamate, LIMK2 gene inhibitor;LIMK1 gene inhibitor targeting LIMK1, LIMK2 (Novartis, 127047919)
Link: https://pubchem.ncbi.nlm.nih.gov/compound/127047919
Set type: drug perturbation
Association: gene-drug perturbation associations by differential expression of gene following drug perturbation
Measurement: gene expression by RNA-seq

Increased expression (55):
TIMP1 NMUR2 RPS14 RPL18 RPS18 MT2A ATOX1 RPS5 CCDC85B LGALS1 RPL8 RPLP2 FBXL15 RABAC1 TSTD1 ZNHIT1 RPL38 A1BG MRPL41 ELOB OBSL1 TMEM205 POLR2L GSN SYTL3
OST4 STMN4 METRN SF3B5 RPL28 CKB FOLR2 PPDPF POLR2J COX6A1 RPS16 BLVRB MRPL52 TMEM256 RPL36 RPS15 COX6B1 FBXW5 TRPV2 COX5B LAMTOR4 UQCR11 MYCT1 TGFBI ROMO1
MRPS34 NDUFB7 PPM1J CLU SPANXB1

Decreased expression (64):
- GLS2 (glutaminase 2)
- TNNT2 (troponin T2, cardiac type)
- ZNF410 (zinc finger protein 410)
- SMIM29 (small integral membrane protein 29)
- SMYD2 (SET and MYND domain containing 2)
- SERPINH1 (serpin family H member 1)
- NEK6 (NIMA related kinase 6)
- SKI (SKI proto-oncogene)
- TCF7L1 (transcription factor 7 like 1)
- SUMO2 (small ubiquitin like modifier 2)
- ORMDL1 (ORMDL sphingolipid biosynthesis regulator 1)
- HNRNPH3 (heterogeneous nuclear ribonucleoprotein H3)
- GPC1 (glypican 1)
- WIZ (WIZ zinc finger)
- CXXC5 (CXXC finger protein 5)
- GNAS (GNAS complex locus)
- MYH9 (myosin heavy chain 9)
- TMSB4X (thymosin beta 4 X-linked)
- ANXA8L1 (annexin A8 like 1)
- AVEN (apoptosis and caspase activation inhibitor)
- FSTL1 (follistatin like 1)
- SLC25A15 (solute carrier family 25 member 15)
- MARCKSL1 (MARCKS like 1)
- MMP23B (matrix metallopeptidase 23B)
- IRF2BP2 (interferon regulatory factor 2 binding protein 2)
- BBC3 (BCL2 binding component 3)
- SRSF2 (serine and arginine rich splicing factor 2)
- SPATS2L (spermatogenesis associated serine rich 2 like)
- MAB21L4 (mab-21 like 4)
- MEPCE (methylphosphate capping enzyme)
- HEBP2 (heme binding protein 2)
- UBE2H (ubiquitin conjugating enzyme E2 H)
- CEBPD (CCAAT enhancer binding protein delta)
- SPG21 (SPG21 abhydrolase domain containing, maspardin)
- ELAVL1 (ELAV like RNA binding protein 1)
- PMF1-BGLAP (PMF1-BGLAP readthrough)
- HNRNPC (heterogeneous nuclear ribonucleoprotein C)
- PRKAB1 (protein kinase AMP-activated non-catalytic subunit beta 1)
- FAAP24 (FA core complex associated protein 24)
- SEPTIN7 (septin 7)
- IFT20 (intraflagellar transport 20)
- TBC1D14 (TBC1 domain family member 14)
- PEF1 (penta-EF-hand domain containing 1)
- DNAL4 (dynein axonemal light chain 4)
- RPL4 (ribosomal protein L4)
- ANXA2 (annexin A2)
- HERPUD1 (homocysteine inducible ER protein with ubiquitin like domain 1)
- ZNF740 (zinc finger protein 740)
- KPNB1 (karyopherin subunit beta 1)
- AP1M2 (adaptor related protein complex 1 subunit mu 2)
- AOPEP (aminopeptidase O (putative))
- ADI1 (acireductone dioxygenase 1)
- SEMA3B (semaphorin 3B)
- SYNPO (synaptopodin)
- TWSG1 (twisted gastrulation BMP signaling modulator 1)
- PGAM4 (phosphoglycerate mutase family member 4)
- DDIT4 (DNA damage inducible transcript 4)
- CDK4 (cyclin dependent kinase 4)
- CPA4 (carboxypeptidase A4)
- FBXL12 (F-box and leucine rich repeat protein 12)
- RBFOX2 (RNA binding fox-1 homolog 2)
- MTHFD2 (methylenetetrahydrofolate dehydrogenase (NADP+ dependent) 2, methenyltetrahydrofolate cyclohydrolase)
- TYMS (thymidylate synthetase)
- SEPTIN2 (septin 2)
